Organism: Homo sapiens
Source: Enrichr library LINCS L1000 Chem Pert
Set type: genes differentially expressed after treatment with a drug or compound
Resource: https://clue.io/

Up-regulated or higher (124):
- AAK1 (AP2 associated kinase 1)
- ABCA5 (ATP binding cassette subfamily A member 5)
- ABCA6 (ATP binding cassette subfamily A member 6)
- ACOT9 (acyl-CoA thioesterase 9)
- ACTN1 (actinin alpha 1)
- ACVR1B (activin A receptor type 1B)
- ADCY2 (adenylate cyclase 2)
- ADCYAP1 (adenylate cyclase activating polypeptide 1)
- ADH5 (alcohol dehydrogenase 5 (class III), chi polypeptide)
- AIF1 (allograft inflammatory factor 1)
- ALDH3B2 (aldehyde dehydrogenase 3 family member B2)
- ANP32A (acidic nuclear phosphoprotein 32 family member A)
- AP1S1 (adaptor related protein complex 1 subunit sigma 1)
- ARID1A (AT-rich interaction domain 1A)
- ARID4B (AT-rich interaction domain 4B)
- ASRGL1 (asparaginase and isoaspartyl peptidase 1)
- BCAR3 (BCAR3 adaptor protein, NSP family member)
- BCR (BCR activator of RhoGEF and GTPase)
- BEX4 (brain expressed X-linked 4)
- BNIP3L (BCL2 interacting protein 3 like)
- CALU (calumenin)
- CAPG (capping actin protein, gelsolin like)
- CASP1 (caspase 1)
- CCL25 (C-C motif chemokine ligand 25)
- CDC14A (cell division cycle 14A)
- CDH3 (cadherin 3)
- CFH (complement factor H)
- CMAS (cytidine monophosphate N-acetylneuraminic acid synthetase)
- COL8A2 (collagen type VIII alpha 2 chain)
- CPD (carboxypeptidase D)
- CROCC (ciliary rootlet coiled-coil, rootletin)
- CXCR5 (C-X-C motif chemokine receptor 5)
- CYP2R1 (cytochrome P450 family 2 subfamily R member 1)
- DBH (dopamine beta-hydroxylase)
- DDX28 (DEAD-box helicase 28)
- DDX31 (DEAD-box helicase 31)
- DNAJB12 (DnaJ heat shock protein family (Hsp40) member B12)
- DNAJC24 (DnaJ heat shock protein family (Hsp40) member C24)
- DNMT1 (DNA methyltransferase 1)
- DOCK9 (dedicator of cytokinesis 9)
- DTNA (dystrobrevin alpha)
- DYRK1B (dual specificity tyrosine phosphorylation regulated kinase 1B)
- EMC7 (ER membrane protein complex subunit 7)
- ENDOU (endonuclease, poly(U) specific)
- EPHB2 (EPH receptor B2)
- EPOR (erythropoietin receptor)
- FBXO9 (F-box protein 9)
- GABRE (gamma-aminobutyric acid type A receptor subunit epsilon)
- GAL3ST1 (galactose-3-O-sulfotransferase 1)
- GAPDH (glyceraldehyde-3-phosphate dehydrogenase)
- GAS2L1 (growth arrest specific 2 like 1)
- GRID2 (glutamate ionotropic receptor delta type subunit 2)
- GRM5 (glutamate metabotropic receptor 5)
- HAVCR1 (hepatitis A virus cellular receptor 1)
- HDC (histidine decarboxylase)
- HNRNPA3 (heterogeneous nuclear ribonucleoprotein A3)
- HOXA10 (homeobox A10)
- HSD17B11 (hydroxysteroid 17-beta dehydrogenase 11)
- HTR5A (5-hydroxytryptamine receptor 5A)
- IGF1R (insulin like growth factor 1 receptor)
- IL13RA1 (interleukin 13 receptor subunit alpha 1)
- INSL3 (insulin like 3)
- ITCH (itchy E3 ubiquitin protein ligase)
- ITPR2 (inositol 1,4,5-trisphosphate receptor type 2)
- JAKMIP2 (janus kinase and microtubule interacting protein 2)
- JPT2 (Jupiter microtubule associated homolog 2)
- JUN (Jun proto-oncogene, AP-1 transcription factor subunit)
- KAT8 (lysine acetyltransferase 8)
- KDM4A (lysine demethylase 4A)
- KIF15 (kinesin family member 15)
- KLHL22 (kelch like family member 22)
- KRR1 (KRR1 small subunit processome component)
- L1CAM (L1 cell adhesion molecule)
- LAMP2 (lysosome associated membrane protein 2)
- LMO4 (LIM domain only 4)
- LOX (lysyl oxidase)
- LSM14A (LSM14A mRNA processing body assembly factor)
- LY75 (lymphocyte antigen 75)
- MAIP1 (matrix AAA peptidase interacting protein 1)
- MARS1 (methionyl-tRNA synthetase 1)
- MNAT1 (MNAT1 component of CDK activating kinase)
- MPZL1 (myelin protein zero like 1)
- NFIB (nuclear factor I B)
- NOX4 (NADPH oxidase 4)
- NOX5 (NADPH oxidase 5)
- NPAS2 (neuronal PAS domain protein 2)
- NPAT (nuclear protein, coactivator of histone transcription)
- NPC1 (NPC intracellular cholesterol transporter 1)
- NPFFR1 (neuropeptide FF receptor 1)
- NPM1 (nucleophosmin 1)
- NR0B2 (nuclear receptor subfamily 0 group B member 2)
- NR3C1 (nuclear receptor subfamily 3 group C member 1)
- NR3C2 (nuclear receptor subfamily 3 group C member 2)
- NRIP1 (nuclear receptor interacting protein 1)
- PHKA1 (phosphorylase kinase regulatory subunit alpha 1)
- PHKB (phosphorylase kinase regulatory subunit beta)
- PLSCR2 (phospholipid scramblase 2)
- PLXDC1 (plexin domain containing 1)
- PPP1CA (protein phosphatase 1 catalytic subunit alpha)
- PRDM13 (PR/SET domain 13)
- PRDM16 (PR/SET domain 16)
- PRKCI (protein kinase C iota)
- QKI (QKI, KH domain containing RNA binding)
- RASA1 (RAS p21 protein activator 1)
- RBM15B (RNA binding motif protein 15B)
- RFPL2 (ret finger protein like 2)
- SFRP1 (secreted frizzled related protein 1)
- SLC27A3 (solute carrier family 27 member 3)
- SLC29A1 (solute carrier family 29 member 1 (Augustine blood group))
- SNCA (synuclein alpha)
- TAF1D (TATA-box binding protein associated factor, RNA polymerase I subunit D)
- TAF4 (TATA-box binding protein associated factor 4)
- TBC1D1 (TBC1 domain family member 1)
- TEX10 (testis expressed 10)
- TFPI (tissue factor pathway inhibitor)
- TM4SF1 (transmembrane 4 L six family member 1)
- UBE2C (ubiquitin conjugating enzyme E2 C)
- UBQLN2 (ubiquilin 2)
- UBR7 (ubiquitin protein ligase E3 component n-recognin 7)
- UBTD1 (ubiquitin domain containing 1)
- WASHC4 (WASH complex subunit 4)
- ZKSCAN5 (zinc finger with KRAB and SCAN domains 5)
- ZNF646 (zinc finger protein 646)
- ZWINT (ZW10 interacting kinetochore protein)

Down-regulated or lower (128):
- ATRX (ATRX chromatin remodeler)
- BHLHE40 (basic helix-loop-helix family member e40)
- ZSCAN16 (zinc finger and SCAN domain containing 16)
- SCP2 (sterol carrier protein 2)
- EPHB1 (EPH receptor B1)
- HNRNPH2 (heterogeneous nuclear ribonucleoprotein H2)
- TMA16 (translation machinery associated 16 homolog)
- CHRNA3 (cholinergic receptor nicotinic alpha 3 subunit)
- COMT (catechol-O-methyltransferase)
- ATXN7L1 (ataxin 7 like 1)
- LINC01565 (long independently transcribed non-coding RNA 1565)
- GHR (growth hormone receptor)
- DENR (density regulated re-initiation and release factor)
- BTBD7 (BTB domain containing 7)
- CASKIN2 (CASK interacting protein 2)
- ILK (integrin linked kinase)
- FAM135A (family with sequence similarity 135 member A)
- ABHD5 (abhydrolase domain containing 5, lysophosphatidic acid acyltransferase)
- DAXX (death domain associated protein)
- SUGCT (succinyl-CoA:glutarate-CoA transferase)
- B3GALT1 (beta-1,3-galactosyltransferase 1)
- FBXO38 (F-box protein 38)
- EEF1G (eukaryotic translation elongation factor 1 gamma)
- STK10 (serine/threonine kinase 10)
- CD320 (CD320 molecule)
- DDX52 (DExD-box helicase 52)
- ABHD2 (abhydrolase domain containing 2, acylglycerol lipase)
- CCR3 (C-C motif chemokine receptor 3)
- ESRRA (estrogen related receptor alpha)
- CHL1 (cell adhesion molecule L1 like)
- ASMT (acetylserotonin O-methyltransferase)
- DYNC2LI1 (dynein cytoplasmic 2 light intermediate chain 1)
- GRN (granulin precursor)
- CALR (calreticulin)
- GAPDH (glyceraldehyde-3-phosphate dehydrogenase)
- NPRL2 (NPR2 like, GATOR1 complex subunit)
- CCL19 (C-C motif chemokine ligand 19)
- FIS1 (fission, mitochondrial 1)
- KIFBP (kinesin family binding protein)
- CETN3 (centrin 3)
- HTRA2 (HtrA serine peptidase 2)
- DNAJC22 (DnaJ heat shock protein family (Hsp40) member C22)
- TGFBR2 (transforming growth factor beta receptor 2)
- CEP170 (centrosomal protein 170)
- CIB2 (calcium and integrin binding family member 2)
- CYFIP1 (cytoplasmic FMR1 interacting protein 1)
- CAPZB (capping actin protein of muscle Z-line subunit beta)
- CENPC (centromere protein C)
- TLR4 (toll like receptor 4)
- METTL4 (methyltransferase 4, N6-adenosine)
- TP53 (tumor protein p53)
- AKT3 (AKT serine/threonine kinase 3)
- ARHGAP25 (Rho GTPase activating protein 25)
- MBNL1 (muscleblind like splicing regulator 1)
- AMZ2 (archaelysin family metallopeptidase 2)
- CAPRIN1 (cell cycle associated protein 1)
- GIT2 (GIT ArfGAP 2)
- AKT1 (AKT serine/threonine kinase 1)
- CRYBB1 (crystallin beta B1)
- KCND3 (potassium voltage-gated channel subfamily D member 3)
- CDKN2D (cyclin dependent kinase inhibitor 2D)
- POLR2K (RNA polymerase II, I and III subunit K)
- SRC (SRC proto-oncogene, non-receptor tyrosine kinase)
- RRN3 (RNA polymerase I transcription factor RRN3)
- LYRM1 (LYR motif containing 1)
- CAPNS1 (calpain small subunit 1)
- CBLB (Cbl proto-oncogene B)
- GPR161 (G protein-coupled receptor 161)
- ALDH3B1 (aldehyde dehydrogenase 3 family member B1)
- ARPP19 (cAMP regulated phosphoprotein 19)
- CEP85 (centrosomal protein 85)
- CAPN9 (calpain 9)
- CASQ2 (calsequestrin 2)
- DCK (deoxycytidine kinase)
- ZYX (zyxin)
- C9orf40 (chromosome 9 open reading frame 40)
- ASGR2 (asialoglycoprotein receptor 2)
- COL10A1 (collagen type X alpha 1 chain)
- DHRS12 (dehydrogenase/reductase 12)
- ACSBG1 (acyl-CoA synthetase bubblegum family member 1)
- C19orf53 (chromosome 19 open reading frame 53)
- EML3 (EMAP like 3)
- CDK6 (cyclin dependent kinase 6)
- ZSCAN12 (zinc finger and SCAN domain containing 12)
- ZZEF1 (zinc finger ZZ-type and EF-hand domain containing 1)
- BNC2 (basonuclin zinc finger protein 2)
- DRD1 (dopamine receptor D1)
- BABAM2 (BRISC and BRCA1 A complex member 2)
- ALDOA (aldolase, fructose-bisphosphate A)
- OXCT1 (3-oxoacid CoA-transferase 1)
- AKR1C1 (aldo-keto reductase family 1 member C1)
- ARL3 (ARF like GTPase 3)
- PTK2 (protein tyrosine kinase 2)
- HMGB3 (high mobility group box 3)
- EVA1B (eva-1 homolog B)
- PAFAH1B3 (platelet activating factor acetylhydrolase 1b catalytic subunit 3)
- ACOT13 (acyl-CoA thioesterase 13)
- PPARD (peroxisome proliferator activated receptor delta)
- ACAA2 (acetyl-CoA acyltransferase 2)
- NGRN (neugrin, neurite outgrowth associated)
- HLF (HLF transcription factor, PAR bZIP family member)
- BRD4 (bromodomain containing 4)
- ZNF79 (zinc finger protein 79)
- CD55 (CD55 molecule (Cromer blood group))
- IQGAP1 (IQ motif containing GTPase activating protein 1)
- TSC22D3 (TSC22 domain family member 3)
- HFE (homeostatic iron regulator)
- CEP135 (centrosomal protein 135)
- RPN1 (ribophorin I)
- ANKRD49 (ankyrin repeat domain 49)
- POLG2 (DNA polymerase gamma 2, accessory subunit)
- HLA-DMA (major histocompatibility complex, class II, DM alpha)
- ATP6V1F (ATPase H+ transporting V1 subunit F)
- TIMM17B (translocase of inner mitochondrial membrane 17B)
- COPB2 (coat protein complex I subunit beta 2)
- BCLAF1 (BCL2 associated transcription factor 1)
- CCDC144A (coiled-coil domain containing 144A)
- CYP1A1 (cytochrome P450 family 1 subfamily A member 1)
- ASB4 (ankyrin repeat and SOCS box containing 4)
- H4C4 (H4 clustered histone 4)
- TEX41 (testis expressed 41)
- PHGDH (phosphoglycerate dehydrogenase)
- PDLIM2 (PDZ and LIM domain 2)
- FH (fumarate hydratase)
- FAM50A (family with sequence similarity 50 member A)
- STAT5B (signal transducer and activator of transcription 5B)
- NUP133 (nucleoporin 133)
- EID1 (EP300 interacting inhibitor of differentiation 1)

Gene set: CPD003 PC3 24H-azacytidine-5-10.0
